Silenced gene: FAM221A
Species: Homo sapiens
Database: CM4AI KOLF21J CRISPRi Gene Perturbation Atlas, Harmonizome

Up-regulated genes (220):
ABCA9, ADH1A, AGR2, AICDA, AKR7L, ALDH3B1, AMIGO3, ANKRD40, APOC2, APOF, APOOL, ARHGAP26, ARHGAP28, ARHGAP42, ASAH2, ASB12, ASCL3, ATG101, BCAS1, BTNL3, C18orf54, C20orf203, C9orf152, CACNG1, CALHM5,
CCDC195, CD19, CD28, CDCP1, CDKN1C, CELA1, CES4A, CHRNA6, CLEC4G, CMPK2, CRYBB2, CSAG2, CTAGE6, CTRB2, CYP26C1, DMBX1, DNAAF6, EPN3, EXOC3L1, FAM153A, FCRL5, FGD5, FPR3, GABARAPL2, GBP4,
GCAT, GCM2, GDF6, GET3, GGT5, GJB1, GJC2, GNG13, GOLGA8M, GPR6, GPRC5A, GRIA2, GSC2, H1-8, H2AC12, HELT, HGFAC, HMX2, HNF1A, HRG, HS3ST6, HSD17B13, HSPA12B, HTRA4, IL17B,
IL40, IQSEC2, ITGAM, KCNN4, KL, KLF2, KLK12, KLLN, KRT17, KRT86, LCN1, LETM2, LITAFD, LMTK3, LRG1, LRTM2, LTBP3, MAJIN, MAMLD1, MC5R, MDFIC2, MELK, MMP15, MOBP, MPPED1,
MRGPRX3, MRPS26, MS4A6E, MSX1, MTMR11, MYH10, MYMK, MYO1B, MYOZ2, MYPN, NAT2, NDST3, NEU4, NEUROD2, NLRP5, NOX4, NPAS4, NRSN2, NXPH4, ODAD1, OLFML1, OLIG1, OR13H1, OR14A2, OR1L6,
OR52A5, OR9H1, OSTN, OTOF, OTOP2, OTP, OTUD7B, PABPC1L, PADI6, PALMD, PAPOLB, PCDHAC2, PCDHB7, PCDHGA7, PDE7B, PDS5A, PECAM1, PHF14, PHF20L1, PIWIL1, PLEKHA2, PNOC, POU3F2, PPEF2, PPME1,
PPP1R3A, PRDM15, PRPH2, PRSS54, PTGER3, PTH2, PVRIG, RAB44, RAX, RBBP8NL, RD3, REEP1, RELN, RFX1, RHOJ, RNF130, RPP25L, RTP3, S100B, SAMD9, SBSN, SCAI, SDSL, SERPINB3, SH2D1B,
SH2D6, SIRPA, SLAMF6, SLC25A29, SLC28A3, SLC51B, SLC61A1, SLC7A7, SOX9, SPATA31G1, SPEG, SPINT4, SPRR1B, SREK1, STMN4, STPG3, STRC, STX11, TACR2, TBPL2, TCP11, TDRD9, TGM1, THPO, TIGD3,
TLX2, TMEM121, TMEM275, TMEM52B, TMEM86A, TNFSF10, TNFSF13, TRIM24, TRIM77, TUBGCP5, VAV1, VSX1, WNK3, YTHDC2, ZAR1L, ZCCHC14, ZMYND12, ZNF284, ZNF582, ZNF729
